Organism: Rattus norvegicus
Source: Enrichr library DrugMatrix
Set type: genes differentially expressed in rat or human cells and tissues after a compound
Resource: https://ntp.niehs.nih.gov/drugmatrix/

Up-regulated or higher (316):
Aasdhppt, Abhd14b, Acaa1b, Acaa2, Acadvl, Acox1, Acox2, Acp2, Acsl4, Adi1, Auh, Agt, Agxt2, Ak3, Akap4, Akr1c14, Akr1d1, Alb, Amfr, Ang, Ankrd13c, Aox1, Apcs, Apoa1, Apoa2,
Apoa5, Arf4, Arl8b, As3mt, Asgr1, Tat, Atp2b1, Atp6v0b, Atp6v1f, Bcas2, Bri3, C13h1orf115, C1qb, C1qc, C1s, C2, C4bpa, C4bpb, C5h1orf50, C9, Carhsp1, Ccl22, Ccl6, Ccs, Cd14,
Cd302, Cdc42, Cdc50a, Cdo1, Cept1, Cfi, Chpt1, Churc1, Cideb, Cisd1, Clic2, Clp1, Clpx, Clu, Comt, Cp, Cpq, Cpt1a, Crot, Csde1, Cstb, Cth, Ctsl, Cxcl1, Cxcl11,
Cxxc5, Cyb5a, Cyp17a1, Cyp1a2, Cyp2a2, Cyp2c22, Cyp2c6, Cyp2e1, Cyp3a23-3a1, Cyp51, Cyp7a1, Dcxr, Ddx6, Decr1, Desi2, Dhfr, Dhtkd1, Dmgdh, Dpyd, Dpys, Dram2, Dusp7, Ebp, Echs1, Ehhadh,
Ei24, Emc3, Erlin1, Esd, Ethe1, F10, F5, Fabp7, Fads1, Fcgrt, Fmo1, Fmo3, Fmo5, Ftcd, Furin, G6pc1, Gabarap, Gadd45gip1, Gc, Gchfr, Gdi2, Gjb1, Glul, Glyatl2, Gnmt,
Gpr21, Grpel1, Gsap, Gsr, Gsta2, Hacl1, Hadh, Hao2, Havcr1, Hcfc1r1, Herpud1, Hprt1, Hsbp1, HSD3B, Hspa8, Icam1, Idi1, Il6r, Inmt, Irf9, Isoc2b, Itih3, Itih4, Ivns1abp, Jade1,
Klf15, Klf9, Klkb1, Kynu, Lamtor2, Larp4b, Lcat, LOC679725, LOC685548, Lrp1, Lrp11, Lrpprc, Lurap1l, Lypla2, Maf, Marchf6, Mat1a, Mbl1, Micos10, Mpc1, Mpst, Mrps7, Mtarc1, Mtarc2, Mtss1,
Mxd4, Myadm, Myd88, Ndufa5, Ndufs7, Nfib, Nipsnap1, Nipsnap3a, Nme2, Nme3, Npc2, Nr0b2, Nr1i2, Nt5e, Nudt21, Nudt4, Orm1, Osbpl9, Ostf1, Pabir1, Pacc1, Pah, Pbld1, Pck1, Pdia3,
Pdk2, Pdpk1, Pemt, Pfdn5, Pfkfb1, Pgcka1, Pgk1, Pigr, Pigu, Plac8, Plekhb1, Plg, Plpp3, Pnpla2, Pnrc1, Pc, Polg2, Pon2, Ppp2r5e, Prdx4, Proc, Psma1, Psma4, Psma6, Psmb7,
Psmd2, Psmd3, Psme1, Psme2, Pxmp2, Pxmp4, Rab29, Rab5if, Rbis, Rbm25l1, Rbp1, Rcl1, Rdh16, Retsat, Rexo4, RGD1564906, Rnasek, Rnd2, Rnf128, Rnls, Rpl18, Rpl23, Rpl6, Rpp14, Rps8,
S100a13, Sar1b, Sc5d, Scp2, Sdhd, Selenof, Selenop, Serpina10, Serpina3c, Serpina3n, Serpind1, Serping1, Slc10a1, Slc27a2, Slc37a4, Slc38a3, Slc40a1, Slc6a13, Smim14, Smpd1, Snrnp25, Snrpel1, Sod1, Sod2, Spp2,
St3gal6, Stap2, Stard10, Stat3, Stradb, Stt3b, Suclg1, Sult1a1, SULT1C1, Swi5, Tarbp2, Tardbp, Timm23, Tm4sf4, Tmbim6, Tmem176a, Tmem205, Tmem38b, Tmt1a, Tnfsf12, Tns1, Tob2, Tpt1, Trappc13, Tspan12,
Ube2r2, Ubl3, Ugdh, Ugp2, UGT1A6, Upb1, Usp18, Usp33, Vmp1, Vtn, Wbp1l, Wsb2, Xirp1, Xylb, Ywhah, Zfp36l1

Down-regulated or lower (284):
Aadat, Abat, Abcc2, Abcc6, Abi1, Acadl, Acadm, Acly, Acsl1, Acta2, Actl6a, Acy1, Adh1c, Adipor2, Adora3, Ahcy, Aif1, Akr1a1, Akr7a3, Aldh3a2, Anapc11, Anapc2, Anp32a, Apoc1, Arap1,
Arhgef19, Asic3, Atp5f1a, Atp5f1c, Atp5f1d, Atp5mc1, Atp5mc2, Atp5mc3, Atp5mf, Avpr1a, Azgp1, Bckdhb, Bkgd, Btf3, C18h18orf32, C3, Calm2, Canx, Cavin3, Cbs, Cd74, Cd8b, Ces1c, Cmbl, Col6a1,
Copa, Cope, Cops4, Cox5a, Cox7b, Cpb2, Crem, Csad, Csrp1, Cxcl12, Cycs, Cyp2c11, Cyp2f4, Cyp3a18, Cyp4f6, Ddc, Dgat2, Dnajc15, Dnajc3, Dnase1l3, Dnpep, Dpagt1, Dus1l, Dusp3, Eci3,
Eef1b2, Eif2s1, Eif2s2, Eif4g2, Eif5, Elp2, Ephx1, Faap24, Fabp1, Fads2, Fahd2a, Fam98a, Fasn, Fbp1, Fbxw5, Fetub, Fgb, Fkbp11, Fth1, G0s2, Gamt, Gbe1, Gckr, Gclc, Gclm,
Ghdc, Glod5, Gnai3, Gnpnat1, Gstm1, Gsta3, Gstt3, Gucy1b2, Haao, Hal, Helz2, Hhex, Hmga2, Hmgcr, Hmgn1, Hp, Hrg, Hsd17b10, Hspa5, Ibsp, Ilk, Inhbe, Insig2, Insyn1, Itpa, Kcna2,
Kdelr2, Khk, Pnp, Lactb2, Lage3, Ldha, Ldhal1, Lipc, Lman2l, LOC120101643, LOC302085, Ltbp4, Macrod1, Manf, Map2k5, Me1, Mgat3, Mgat4b, Mgst1, Mif, Mrpl11, Mrpl15, Mrpl17, Mrpl32, Mrps23,
Mrps28, Mrps35, Mrps5, Msmo1, Msrb1, Mvd, Napa, Naxe, Ndufb8, Nfe2l2, Nlgn2, Nop9, Notch2, Nrep, Nsdhl, Nsun2, Ntmt1, Nubp1, Nupr1, Ola1, Osgin1, P4hb, Pdia4, Pecr, Pfdn1,
Pgap6, Pgrmc1, Phb2, Phlda3, Pitpnb, Pklr, Plekhf1, Pmvk, Pon1, Popdc2, Ppa1, Ppp1r3c, Prdx1, Prdx2, Prodh2, Prph, Prps1, Psma5, Psmb3, Psmb4, Pttg1ip, Rab38, Rack1, Ran, Rarres2,
Rbbp7, Rbm8a, RGD1309362, RGD1561181, RGD1565157, Rida, Rnase4, Rnaset2, Rpl10, Rpl10a, Rpl12, Rpl29, Rpl32, Rpl35a, Rps11, Rps15, Rps17, Rps19, Rps20, Rps3a, Rps6, Rrp7a, RT1-Da, Samm50, Sars1,
Scarb1, Sec22b, Septin2, Serf2, Serp1, Serpina3m, Sert1, Shmt2, Sigmar1, Slc22a7, Slc25a3, Slc25a30, Slc38a2, Smad5, Sparc, Spcs3, Srd5a1, Srsf5, Ssr2, Stac3, Stmn1, Sult1e1, Sult2a1, Sumo3, Tacr1,
Taldo1, Tars1, Tbce, Tcp1, Tent2, Tln2, Tmed10, Tmed9, Tmem14c, Tmem150a, Tmem256, Tnf, Tollip, Tsc22d1, Tsen15, Tsku, Tst, Ttc1, Tubb4b, Ube2l6, Ugt2b15, Uqcrc2, Urah, Use1, Uso1,
Usp3, Vdac2, Vkorc1, Vps51, Vrk3, Wfdc2, Ybx1, Zfp260

Gene list: Torsemide-110 mg/kg in Corn Oil-Rat-Liver-1d
